Organism: Mus musculus
Source: Enrichr library RNA-Seq Disease Gene and Drug Signatures from GEO
Set type: genes differentially expressed between conditions of a GEO RNA-seq study
Resource: http://www.ncbi.nlm.nih.gov/geo/

Up-regulated or higher (497):
Ireb2, Rps4x, Pds5a, Dhx9, Slc25a3, Racgap1, Top1, Grb10, U2surp, Atp5f1b, Wdfy3, Rps19, Phldb2, Capn6, Maged1, Pkn2, Csnk1d, Hspa5, Ddx3x, Srsf10, Ssb, Clk1, Mib1, Tulp4, Sox11,
Rps8, Kif5b, Aebp2, Rock2, Ca2, Tnrc6a, Igfbp5, Prrc2a, Marcks, Fus, Eif4g3, Tcf12, Sall4, Greb1, Lrrc58, Rps25, Gm10163, Slc38a2, Ccnl2, Flna, Rps10, Ilf2, Pbx2, Nfat5, Tnrc18,
Smc2, Ktn1, Rps24, Arid1a, Eif5, Ap2b1, Hnrnpu, Asxl1, Hspa9, Rps3a1, Tardbp, H3f3a, Pbx1, Hbb-bh1, Hspg2, Pdcd6ip, Hba-a2, Ank1, Col4a2, Ddx5, Ppfibp1, Trip12, Oga, Prc1, Prpf8,
Wac, Arhgef12, Slc4a1, Sae1, Ptgfrn, Epha4, Igf2, Atad2, Spin1, Nsd1, Abcb10, Aldh1a2, Atxn1l, Naa50, Bltp1, Gm21092, Rrm1, Zbed6, Megf8, Bptf, Setd2, Adam10, Casd1, Leng8, Ranbp2,
Med13, Amotl1, Tnrc6b, Tead1, Crebbp, Atp2a2, Psip1, N4bp2, Hnrnpa3, Trio, Pabpn1, Arglu1, Dicer1, Zc3hav1l, Elavl1, Nipbl, Rsrp1, Fubp1, Bbx, Syncrip, Rnf38, Fam120a, Eif1, Nsd2, Tnpo1,
Hmgcr, Pxdn, Pphln1, Wnk1, Hmgb1, Neo1, Acin1, Dnmt1, Gm29216, Prrx1, Tnks2, Rpl13, Hmgn2, Chd7, Smarcc2, Trrap, Herc1, Mid1, Greb1l, Sptbn1, Kif26b, Rpl27a, Rad21, Ckap5, Hjurp,
Ftl1, Nktr, Ago1, Prpf4b, Cdk4, Nedd4, Nudt4, Smarcc1, Dock7, Trpm7, Ewsr1, Ddx6, Topbp1, Eif4g1, Ckap2l, Nf1, Bzw1, Notch3, Arid3a, Fn1, Cct8, Kif11, Tpx2, Rps13, Rif1,
Luc7l2, Usp34, Dst, Kmt2d, Nkd2, Notch2, Polr2a, Arl5a, Ankrd11, Matr3, Cbl, Ywhaz, Prkd3, Nucks1, Dlc1, Odf2, Numa1, Hmga2, Sf3b1, Hnrnpa2b1, Akr1a1, Peg10, Herc2, Nid2, Smg1,
Hcfc1, Hba-a1, Aspm, Gm8113, Rbm25, Ppp3cb, Sbno1, Cnot6, Cnot1, Resf1, Cxcl12, Ets2, Atm, Dlg5, Zfp266, Trappc10, Kpna2, Rnf213, Hook3, Tns1, Atrx, Srrm1, Tasor, Pdgfra, Kif1b,
Mdk, Chd4, Hnrnpl, H2ax, Msi2, Hnrnpdl, Plxnb1, Psme4, Zfp704, Top2b, Qki, Tpr, Tbx4, Ilf3, Hnrnpd, Pcdh19, Gnas, Zmiz1, Prrc2b, Fgfr1, Fam168b, Dync1h1, Arid2, Mlec, Ube2z,
Hectd1, Bcl7a, Dek, Cenpf, Armcx4, Usp9x, Msl1, Nrep, Xpo1, Hmgn1, Luc7l3, Stag2, Baz2a, Sh3bgrl, Zfp106, Vcan, Zfp462, Dot1l, Lpp, Flnb, Bub1, Canx, Ivns1abp, Smchd1, Hnrnpa0,
Eif4a2, Wnt5a, Ep300, Lmnb1, Gpx1, Pum2, Cenpe, Taok1, Papola, Zfp609, Cbx5, Syne2, Hbb-y, Atxn2l, Arrb1, Notch1, Mbnl1, Lrp6, Ptprs, Scd2, Hnrnpr, Hipk2, Fbn2, Ppp1cb, Arhgef17,
H1f0, Phf2, Hba-x, Celf1, Larp1, Adnp, Usp47, Ect2, Bahcc1, Rpl23a-ps3, Srrm2, Kmt2b, Rpl9, Col4a1, Sfpq, Kif15, Axin2, Ncapd2, Rpl17, Enah, Igf2r, Ttll4, Sulf1, Smarca5, Ddx17,
Kpna6, Rpl3, Ube2i, Dcaf7, Kmt2a, Dchs1, Bmpr2, Fth1, Ythdf3, Chd8, Cep192, Kdm2a, Baz1b, Kdm5a, Rai1, Son, Smc4, Tpm1, Cited2, Srsf5, Igf2bp2, Phip, Lrp1, Ints6l, Igf1r,
Otud4, Tsc22d1, Rcor1, Gtf2i, Ubr4, Rabgap1, Rps29, Rimklb, Aff4, Bend3, Rpl10a, Hoxd11, Gja1, Tpt1, Rps15a, Ctnnb1, Ccnb1, Rere, Ccnl1, Hnrnpk, Tia1, Gigyf1, Kif23, Smc1a, Ptk7,
Mki67, Dcbld2, Dll1, Setd5, Map4k4, Miga1, Brd2, Lama1, Cdc42, Mllt6, Smc3, Brca2, Slc6a6, Lsm14b, Celsr1, Clic4, Anp32b, Rbbp6, Sall1, Gsk3b, Senp6, Cpsf6, Nup205, Smoc1, Pds5b,
Meox1, Ntn1, Loxl2, Nisch, Ncor1, Rbm5, Plagl1, Ash1l, Smo, Top2a, Cltc, Pafah1b1, Atp2b1, Ptms, Prdx6, Alas2, Tenm3, Ankrd52, Zfp36l2, Hnrnph1, Eif4g2, Triobp, Agrn, Mga, Gm16867,
Utrn, Pbrm1, Chd3, Peg3, Macf1, Rps23, Srsf6, Igfbp4, Bclaf1, Prrc2c, Sema6a, Nacc1, Kdm5b, Eri1, Tmpo, Ubr3, Tmem72, Rpl23, Atp6-ps, Fryl, Ankrd17, Ep400, Purb, Cnn3, Fat1,
Rbms1, Ubn2, Khdrbs1, Smc6, Tenm4, Nopchap1, Tut4, Wdr26, Prdx2, Tra2a, Ski, Usf3, Cpox, Eef1a1, Mex3a, Brd8, Srsf11, Rbm3, Ogt, Mis18bp1, Anapc1, Ubc, Hif1a, Cpm, Slc25a37,
Huwe1, Tmsb10, Tfrc, Rbm39, Ago2, Pnisr, Tril, Tmem245, Unc5b, Mdm4, Ubxn7, Setd1b, Epb41, Ubr5, Rpl35a, Tnfrsf19, Ccna2, Hsp90b1, Sptb, Pcbp2, Brwd1, Mterf3

Down-regulated or lower (498):
Rab5if, 1810009A15Rik, 2810025M15Rik, Dpp3, Abcf2, AC182748, Acat2, Ackr3, Acly, Acot7, Acta2, Actb, Actg1, Actl6a, Actn1, Adh5, Adrm1, Adsl, ADSS, Aen, Ahcy, Aif1l, Aimp2, Akr1b1, Akr1e1,
Aldoa, Alpk3, Alx4, Amd1, Amot, Aplnr, Arhgap10, Arhgdia, Arl3, Arrdc3, Atg101, Atic, Atp5f1c, Aven, Bag4, BC035947, Bcat1, Bcor, Bex1, Bex4, Bnc1, Bop1, Bud31, Bzw2, Ca4,
Cap1, Capzb, Cbx2, Ccdc124, Ccdc86, Ccnd1, Ccnd2, Ccnd3, Ccne2, Ccng1, Cct3, Cct5, Cd24a, Cdc34, Cdc37, Cdca7l, Cdv3, Cdx2, Cdx4, Cebpz, Cecr2, Cgnl1, Chchd3, Cmah, Cnbp,
Cnn2, Cnot11, Cog4, Col1a2, Coro1c, Cox10, Cox6c, Dcakd, Dctpp1, Ddah1, Ddx10, Ddx18, Ddx21, Ddx31, Ddx49, Ddx54, Dhfr, Dis3, Dlk1, Dnaja2, Dnajc2, Dnajc8, Dpysl2, Drg2, Dsp,
Dusp4, Dusp6, Dynll1, Ints15, Ebna1bp2, Eef1d, Eef1g, Eef2, Efnb1, Eif2b4, Eif2s1, Eif2s2, Eif2s3x, Eif3b, Eif3d, Eif3g, Eif3j2, Eif3k, Eif3l, Eif4a-ps4, Eif4a3, Eif5a, Eif6, Elovl5, Elp3,
Eno1, Epha2, Ephb3, Etf1, Etv5, Exosc9, Ezr, F11r, Fabp5, Fasn, Fbl, Fbln1, Fbxw8, Fgf17, Fkbp4, Flt4, Ftsj3, Galk1, Gart, Gcat, Gdi2, Gemin4, Get1, Gga2, Glrx3,
Csnk2a1-ps3, Gm10076, Gm10171, Gm10175, Gm10240, Gm10241, Gm10273, Gm10275, Gm10288, Gm10359, GM10715, GM10717, GM10718, GM10719, GM10721, GM10722, GM10800, GM10801, GM11168, Gm12070, Gm12191, Gm12671, Gm12918, Gm13370, Sms-ps,
Gm14681, Gm15427, Gm15542, Rpl35rt, Gm21596, GM21738, Gm2223, Gm26992, Gm28036, Gm28438, Gm28661, Gm4149, Gm4202, Gm4204, Gm4294, Gm4366, Ahcyl, Gm5537, Ppp1ccb, Gm5641, Gm7536, Gm7666, Gm8355, Gm8741, Gm9385,
Gm9531, Gm9761, Ptges3-ps, Gm9843, Gmps, Gnl1, Got2, Gpc1, Gpd2, Grhl3, Grpel1, Grwd1, Gtf3a, H2az1, Hand1, Hapln1, Heatr1, Hes7, Hmga1, Hnrnpa1, Hnrnpc, Hsp90aa1, Hsp90ab1, Hspa4, Hspa8,
Hspd1, Hsph1, Hyou1, Id2, Igdcc3, Igsf3, Impdh2, Ipo4, Isyna1, Jpt2, Kars1, Kbtbd8, Khsrp, Kpna3, Krt18, Krt8, Lap3, Laptm4b, Lars2, Las1l, Ldha, Lfng, Lin28a, Lrrc4, Lrrc47,
Lrrc59, Lsm12, Mapkapk2, Mb21d2, Mcc, Mcm5, Mcm7, Mest, Mfge8, Mief1, Mmp9, Mogat2, Mrpl12, Mrpl21, Mrpl42, mt-Atp6, mt-Atp8, mt-Co1, mt-Co2, mt-Co3, mt-Cytb, mt-Nd1, mt-Nd2, mt-Nd3, mt-Nd4,
mt-Nd4l, mt-Nd5, mt-Nd6, Mtap, Mtcl1, Mybbp1a, Myh9, Nans, Nat10, Ncln, Nhp2, Nifk, Nip7, Nkx1-2, Nme2, Noc2l, Nolc1, Nomo1, Nop14, Nop2, Nop9, Npm1, Nr6a1, Nrarp, Nrp2,
Nt5dc2, Nubp1, Nucleolin, Nudc, Nup210, Nup214, Nup62, Obi1, Odc1, Ogfr, P4hb, Pa2g4, Pabpc1, Pabpc4, Pagr1a, Palm3, Pals2, Parp1, Pcdh1, Pcna, Pdap1, Pdgfc, Pelp1, Per1, Pes1,
Pfn1, Pgam1-ps2, Pgd, Pgk1, Phb1, Phb2, Phgdh, Gpi1, Pisd, Pkm, Pkp2, Plch1, Plekho1, Pno1, Podxl, Pold2, Polr1b, Polr1e, Polr2c, Polr2j, Polr2m, Polr3g, Postn, Ppia, Ppie,
Ppm1g, Ppp1ca, Prep, Prmt5, Prmt7, Prpf19, Prpf31, Prtg, Psat1, Psma4, Psmb6, Psmc1, Psmc2, Psmc3, Psmc4, Psmc5, Psmd1, Psmd12, Psmd4, Ptbp1, Ptges3, Ptgis, Pwp1, Pwp2, Qdpr,
Rack1, Rangap1, Rassf2, Rcc1, Rcc2, Rcl1, Rpl11, Rpl17-ps8, Rpl18, Rpl18a, Rpl19, Rpl27-ps3, Rpl3-ps1, Rpl32, Rpl35, Rpl4, Rpl7a, Rpl7l1, Rpl8, Rpl9-ps6, Rplp0, Rplp1, Rps13-ps1, Rps14, Rps15,
Rps16-ps2, Rps2, Rps23-ps1, Rps5, Rps6, Rps6ka1, Rps6ka6, Rpsa, Rpsa-ps10, Rrp1, Rrp12, Rrp9, Rsl24d1, Ruvbl1, Ruvbl2, Samm50, Scube3, Sdc1, Serbp1, Serp1, Serpinh1, Set, Sf3a1, Sf3a2, Sf3b4,
Shmt2, Sik1, Slc15a2, Slc2a3, Slc35a4, Slc39a1, Slc39a10, Slc7a1, Smarce1-ps1, Smtnl2, Snrpb, Snrpd2, Snu13, Sp6, Spns1, Spry4, Srm, Srsf3, Srsf7, Ssr2, St13, Stip1, Stt3a, Sumo3, Supt16,
Tasor2, Tbc1d4, Tcea1, Tcof1, Tecr, Thop1, Tkt, Tln2, Tomm40, Tomm5, Trp53, Tpi1, Tpm3, Tpt1-ps3, Trim28, Trp53i11, Tspan31, Ift70a1, Tuba1b, Tubb5, Tubb4b, Tufm, Txnip, Ubap2, Ube2v1,
Uck2, Uhrf1, Umps, Unc45a, Uqcrc1, Utp6, Vars1, Vps18, Wars1, Wdr18, Wdr45b, Wdr74, Wnt3a, Wnt5b, Yars1, Ybx1, Ybx3, Yif1a, Ykt6, Zdhhc7, Zfp593, Zmat2, Zmynd19

Set: miR-18a Tail bud Knockout GSE63813
Study: GSE63813
